Organism: Homo sapiens
Source: Enrichr library LINCS L1000 Chem Pert
Set type: genes differentially expressed after treatment with a drug or compound
Resource: https://clue.io/

Up-regulated or higher (6):
CDK10, CYP2A7, DPM2, ECEL1, FN1, GNA15

Down-regulated or lower (34):
- KRIT1 (KRIT1 ankyrin repeat containing)
- DTNA (dystrobrevin alpha)
- IGFBP1 (insulin like growth factor binding protein 1)
- TAF6 (TATA-box binding protein associated factor 6)
- ATXN1 (ataxin 1)
- WNT7A (Wnt family member 7A)
- P2RY2 (purinergic receptor P2Y2)
- PKLR (pyruvate kinase L/R)
- RGS5 (regulator of G protein signaling 5)
- HAVCR1 (hepatitis A virus cellular receptor 1)
- GFAP (glial fibrillary acidic protein)
- IDH3A (isocitrate dehydrogenase (NAD(+)) 3 catalytic subunit alpha)
- HUS1 (HUS1 checkpoint clamp component)
- ADRB3 (adrenoceptor beta 3)
- MFSD1 (major facilitator superfamily domain containing 1)
- NRSN2 (neurensin 2)
- RBCK1 (RANBP2-type and C3HC4-type zinc finger containing 1)
- DICER1 (dicer 1, ribonuclease III)
- CASP1 (caspase 1)
- DKFZP434A062 (uncharacterized LOC26102)
- PGAM1 (phosphoglycerate mutase 1)
- NRTN (neurturin)
- GUF1 (GTP binding elongation factor GUF1)
- EDA2R (ectodysplasin A2 receptor)
- PPP1R14B (protein phosphatase 1 regulatory inhibitor subunit 14B)
- UBOX5 (U-box domain containing 5)
- AFF1 (ALF transcription elongation factor 1)
- COPS8 (COP9 signalosome subunit 8)
- P2RY14 (purinergic receptor P2Y14)
- HADHA (hydroxyacyl-CoA dehydrogenase trifunctional multienzyme complex subunit alpha)
- RREB1 (ras responsive element binding protein 1)
- COPS7B (COP9 signalosome subunit 7B)
- RFPL2 (ret finger protein like 2)
- WSB2 (WD repeat and SOCS box containing 2)

Gene list: CPC017 HT29 6H-s(+)-terguride-10.0
